Siponimod
Homo sapiens, Enrichr library Proteomics Drug Atlas 2023

Set type: proteins whose abundance changes after treatment with a compound
Resource: https://www.nature.com/articles/s41587-022-01539-0

Up-regulated or higher (148):
ABCA13, ABHD15, ABHD3, ABHD5, ACOX1, ACTBL2, ADCY9, AEBP2, AKTIP, ALG14, ARHGEF28, ARHGEF35, ARL16, AXIN2, BBS4, BORA, CCDC150, CCNYL1, CENPH, CEP70, CFAP57, CHCHD6, CIAO3, CLK4, DBF4,
DDTL, DDX11, DES, DIPK1B, DNAH5, DNAJC6, DOCK3, DZIP3, EED, FARP2, FBXL3, FEM1A, FKBP1A, FKBP4, FKRP, FOXJ2, FOXRED2, HLA-B, HMGCR, HNRNPA1, HSPA14, IFIT1, KANK3, KDM4D, KIAA1210,
KLF4, KLHL15, LCORL, LEPROTL1, LIN7A, LONP2, LRIG3, LRP4, LSM5, LYST, MANEAL, MAT1A, MBOAT2, MCRIP2, MIMS2, MRPS18C, MYH7, NAA40, NAF1, NECTIN2, NEMP2, NOVA1, PAQR7, PCSK9, PCYT1B,
PEMT, PEX2, PIGH, PIGL, PIR, PJA2, PKM, PLAUR, PLD6, PLEKHH2, PLIN2, PNPLA2, POLD2, PPHLN1, PRELID3B, PRPS1, PTBP1, PTPDC1, REEP3, RGN, RHOT2, RPL11, RPL37A, SAYSD1, SDF2,
SERPINC1, SFXN4, SGSH, SIPA1L2, SKIL, SLC25A16, SLC71A2, SMAP1, SNX5, SQLE, SSU72, STK17B, SURF2, SYN2, TBC1D16, THOC3, TIAM2, TJP1, TMC4, TOB2, TP73, TRAM2, TRAPPC13, TRHDE, TRMT61A,
TTLL4, TUFT1, TYMS, UBE2D3, USP16, VAV1, VIM, XDH, ZBTB7B, ZDHHC23, ZNF136, ZNF189, ZNF22, ZNF226, ZNF263, ZNF414, ZNF485, ZNF584, ZNF627, ZNF714, ZNF776, ZNF777, ZNF799

Down-regulated or lower (148):
DAP, TRAIP, PRR14, WWC3, ENDOV, BTBD9, ABHD13, CLTB, LIPT1, SBSN, FBN3, HNRNPU, AMPD1, FXN, FSTL3, MCOLN3, AKT1S1, ANGPTL4, CCT6B, RNF135, SARDH, PTK6, CBR3, MIEN1, DENND5A,
MATR3, SLC49A4, ZC3H6, ATP5F1D, FZR1, NENF, SMIM26, MXRA7, PSAP, TPM4, KCNK5, FAM86B2, RSL24D1, TRIM35, SLC35B3, CLTA, TTC31, PFDN1, GID8, FBXL8, KDM8, SLC39A7, GSTZ1, S100A14, SELENOT,
ALDOC, FAM219B, RASSF2, DEPTOR, EREG, SPTB, VMA21, MT1X, MRPL12, NR1D2, SIGIRR, NFYB, LMLN, TMSB10, DCTPP1, DBI, HSBP1, MR1, S100A11, IGF1R, ERH, MED10, ZC3H12A, S100A6, SPAG17,
SLC16A6, PIP, PAIP2, SLC25A30, ABRACL, CHCHD4, ATP5PF, ATP9A, TOP1MT, MBP, MRPL50, NUTF2, TNNC2, BORCS5, ZNF724, DNAH2, BLOC1S1, DLG2, RTRAF, RNASEL, DUSP5, BANF1, PAH, TMT1A, TMEM135,
TFPI, ALDH1A1, RABEP2, GATC, BMP4, JPT1, TMEM237, CYP27B1, GEMIN7, RMDN2, AGTPBP1, LRP10, KMT2C, DNAH12, MTPN, BAG4, ELL2, TRIM29, KMT2B, IFT43, ZNF524, IGFBP3, BRSK1, SEC22A, GON7,
HBA1, OSBPL2, SRI, COA6, NRBF2, CECR2, MT1E, APOB, LGALS1, ZBTB43, ETV5, ADIRF, CPLANE1, MT1F, GALT, ALG12, CDKN1B, SLC26A6, MID2, SH2B3, LRFN3, KAT14, TLE5
